Set: Supplemental, PMC5931765 (Tablesupplemental)
Species: Homo sapiens
Database: Enrichr library Table Mining of CRISPR Studies
Study: PMC5931765
Set type: hits from tables of published CRISPR screens

Genes (86):
- OTUD7A (OTU deubiquitinase 7A)
- OTUD6A (OTU deubiquitinase 6A)
- USP25 (ubiquitin specific peptidase 25)
- UCHL1 (ubiquitin C-terminal hydrolase L1)
- USP43 (ubiquitin specific peptidase 43)
- JOSD1 (Josephin domain containing 1)
- USP8 (ubiquitin specific peptidase 8)
- UCHL5 (ubiquitin C-terminal hydrolase L5)
- USP50 (ubiquitin specific peptidase 50)
- USP7 (ubiquitin specific peptidase 7)
- USP15 (ubiquitin specific peptidase 15)
- BRCC3 (BRCA1/BRCA2-containing complex subunit 3)
- USP42 (ubiquitin specific peptidase 42)
- USP49 (ubiquitin specific peptidase 49)
- USP18 (ubiquitin specific peptidase 18)
- USP32 (ubiquitin specific peptidase 32)
- USP22 (ubiquitin specific peptidase 22)
- PRPF8 (pre-mRNA processing factor 8)
- TAF1D (TATA-box binding protein associated factor, RNA polymerase I subunit D)
- USP9X (ubiquitin specific peptidase 9 X-linked)
- USP53 (ubiquitin specific peptidase 53)
- ATXN3 (ataxin 3)
- USP9Y (ubiquitin specific peptidase 9 Y-linked)
- USP5 (ubiquitin specific peptidase 5)
- USP24 (ubiquitin specific peptidase 24)
- USP51 (ubiquitin specific peptidase 51)
- MPND (MPN domain containing)
- OTUB2 (OTU deubiquitinase, ubiquitin aldehyde binding 2)
- USP29 (ubiquitin specific peptidase 29)
- USP35 (ubiquitin specific peptidase 35)
- ATXN3L (ataxin 3 like)
- USP34 (ubiquitin specific peptidase 34)
- OTUD1 (OTU deubiquitinase 1)
- COPS5 (COP9 signalosome subunit 5)
- USP28 (ubiquitin specific peptidase 28)
- PAN2 (poly(A) specific ribonuclease subunit PAN2)
- USP47 (ubiquitin specific peptidase 47)
- USP31 (ubiquitin specific peptidase 31)
- USP44 (ubiquitin specific peptidase 44)
- USP6 (ubiquitin specific peptidase 6)
- A20
- USP39 (ubiquitin specific peptidase 39)
- USP21 (ubiquitin specific peptidase 21)
- USP48 (ubiquitin specific peptidase 48)
- USP38 (ubiquitin specific peptidase 38)
- USP54 (ubiquitin specific peptidase 54)
- USP33 (ubiquitin specific peptidase 33)
- USP3 (ubiquitin specific peptidase 3)
- CYLD (CYLD lysine 63 deubiquitinase)
- USPL1 (ubiquitin specific peptidase like 1)
- USP26 (ubiquitin specific peptidase 26)
- OTUD4 (OTU deubiquitinase 4)
- USP16 (ubiquitin specific peptidase 16)
- USP30 (ubiquitin specific peptidase 30)
- USP27X (ubiquitin specific peptidase 27 X-linked)
- USP45 (ubiquitin specific peptidase 45)
- USP36 (ubiquitin specific peptidase 36)
- USP1 (ubiquitin specific peptidase 1)
- USP20 (ubiquitin specific peptidase 20)
- VCPIP1 (valosin containing protein interacting protein 1)
- PSMD14 (proteasome 26S subunit, non-ATPase 14)
- JOSD2 (Josephin domain containing 2)
- USP41P (ubiquitin specific peptidase 41, pseudogene)
- UCHL3 (ubiquitin C-terminal hydrolase L3)
- OTUB1 (OTU deubiquitinase, ubiquitin aldehyde binding 1)
- OTUD6B (OTU deubiquitinase 6B)
- MYSM1 (Myb like, SWIRM and MPN domains 1)
- USP12 (ubiquitin specific peptidase 12)
- OTUD3 (OTU deubiquitinase 3)
- USP19 (ubiquitin specific peptidase 19)
- ZRANB1 (zinc finger RANBP2-type containing 1)
- USP17L9P (ubiquitin specific peptidase 17 like family member 9, pseudogene)
- USP46 (ubiquitin specific peptidase 46)
- BAP1 (BRCA1 associated deubiquitinase 1)
- OTUD5 (OTU deubiquitinase 5)
- OTUD7B (OTU deubiquitinase 7B)
- USP4 (ubiquitin specific peptidase 4)
- USP13 (ubiquitin specific peptidase 13)
- YOD1 (YOD1 deubiquitinase)
- USP11 (ubiquitin specific peptidase 11)
- USP37 (ubiquitin specific peptidase 37)
- USP10 (ubiquitin specific peptidase 10)
- USP14 (ubiquitin specific peptidase 14)
- STAMBP (STAM binding protein)
- USP40 (ubiquitin specific peptidase 40)
- USP2 (ubiquitin specific peptidase 2)
